# CRCGN016_MCF10A.WT.HP_24H:N03

Organism: Homo sapiens
Source: Harmonizome dataset Carcinogenome Chemical Perturbation Carcinogenicity Signatures
Set type: small molecule perturbation
Association: gene-small molecule perturbation associations by differential expression of gene following small molecule perturbation
Measurement: gene expression by L1000 assay

benzene 10.92 um perturbation at 24 h in MCF10A.WT.HP (Carcinogenome)

Increased expression (21):
RAB11FIP2, LGMN, SLC5A6, CNPY3, NR1H2, EMX2, PDLIM1, ARID5B, HERC6, SPDEF, GATA3, FRS2, LYN, C5, ARAP3, COQ8A, ELSPBP1, GFOD1, GATA2, RERGL, DDX6

Decreased expression (13):
- TARBP1 (tRNA guanosine 2 -O-methyltransferase TARBP1)
- BASP1 (brain abundant membrane attached signal protein 1)
- ISOC1 (isochorismatase domain containing 1)
- KRT14 (keratin 14)
- MTERF3 (mitochondrial transcription termination factor 3)
- TLK2 (tousled like kinase 2)
- COPS7A (COP9 signalosome subunit 7A)
- GAA (alpha glucosidase)
- PPP2R3C (protein phosphatase 2 regulatory subunit B''gamma)
- PCNA (proliferating cell nuclear antigen)
- REXO2 (RNA exonuclease 2)
- SGK1 (serum/glucocorticoid regulated kinase 1)
- RNF167 (ring finger protein 167)
